Organism: Homo sapiens
Source: Harmonizome dataset Tahoe Therapeutics Tahoe 100M Perturbation Atlas
Set type: drug perturbation
Association: gene-drug perturbation associations by differential expression of gene following drug perturbation
Measurement: gene expression by RNA-seq

Increased expression (100):
- CD55 (CD55 molecule (Cromer blood group))
- FN1 (fibronectin 1)
- PITPNC1 (phosphatidylinositol transfer protein cytoplasmic 1)
- IGFBP3 (insulin like growth factor binding protein 3)
- FNDC3A (fibronectin type III domain containing 3A)
- STC1 (stanniocalcin 1)
- PDLIM5 (PDZ and LIM domain 5)
- HERC4 (HECT and RLD domain containing E3 ubiquitin protein ligase 4)
- VIM (vimentin)
- TNFAIP3 (TNF alpha induced protein 3)
- GAPDH (glyceraldehyde-3-phosphate dehydrogenase)
- ADAMTS6 (ADAM metallopeptidase with thrombospondin type 1 motif 6)
- MAP7 (microtubule associated protein 7)
- FMNL2 (formin like 2)
- CHL1 (cell adhesion molecule L1 like)
- KYNU (kynureninase)
- RASSF8 (Ras association domain family member 8)
- ELL2 (elongation factor for RNA polymerase II 2)
- ZEB2 (zinc finger E-box binding homeobox 2)
- ESYT2 (extended synaptotagmin 2)
- P3H2 (prolyl 3-hydroxylase 2)
- PM20D1 (peptidase M20 domain containing 1)
- AKAP13 (A-kinase anchoring protein 13)
- FTH1 (ferritin heavy chain 1)
- SMAD2 (SMAD family member 2)
- HSP90B1 (heat shock protein 90 beta family member 1)
- ATP2B1 (ATPase plasma membrane Ca2+ transporting 1)
- SPAG9 (sperm associated antigen 9)
- ITGA2 (integrin subunit alpha 2)
- INHBA (inhibin subunit beta A)
- IL6 (interleukin 6)
- SMOC1 (SPARC related modular calcium binding 1)
- AUTS2 (activator of transcription and developmental regulator AUTS2)
- ITPRID2 (ITPR interacting domain containing 2)
- SLC2A3 (solute carrier family 2 member 3)
- WARS1 (tryptophanyl-tRNA synthetase 1)
- PYGL (glycogen phosphorylase L)
- MCL1 (MCL1 apoptosis regulator, BCL2 family member)
- SLC44A1 (solute carrier family 44 member 1)
- NBEAL1 (neurobeachin like 1)
- NFAT5 (nuclear factor of activated T cells 5)
- NR3C1 (nuclear receptor subfamily 3 group C member 1)
- GDA (guanine deaminase)
- SOD2 (superoxide dismutase 2)
- LRRFIP1 (LRR binding FLII interacting protein 1)
- CDH13 (cadherin 13)
- RPS6 (ribosomal protein S6)
- DHRSX (dehydrogenase/reductase X-linked)
- RABGEF1 (RAB guanine nucleotide exchange factor 1)
- BMERB1 (bMERB domain containing 1)
- BMP6 (bone morphogenetic protein 6)
- OXSR1 (oxidative stress responsive kinase 1)
- P4HB (prolyl 4-hydroxylase subunit beta)
- ERC2 (ELKS/RAB6-interacting/CAST family member 2)
- COL4A5 (collagen type IV alpha 5 chain)
- CTBP2 (C-terminal binding protein 2)
- KMT2E (lysine methyltransferase 2E (inactive))
- PTPN12 (protein tyrosine phosphatase non-receptor type 12)
- ARIH1 (ariadne RBR E3 ubiquitin protein ligase 1)
- DGKD (diacylglycerol kinase delta)
- SRGAP1 (SLIT-ROBO Rho GTPase activating protein 1)
- NR4A2 (nuclear receptor subfamily 4 group A member 2)
- NFX1 (nuclear transcription factor, X-box binding 1)
- ADGRD1 (adhesion G protein-coupled receptor D1)
- P4HA1 (prolyl 4-hydroxylase subunit alpha 1)
- ERO1A (endoplasmic reticulum oxidoreductase 1 alpha)
- PRICKLE1 (prickle planar cell polarity protein 1)
- AGTPBP1 (ATP/GTP binding carboxypeptidase 1)
- DPP10 (dipeptidyl peptidase like 10)
- DNER (delta/notch like EGF repeat containing)
- CUX1 (cut like homeobox 1)
- COL4A6 (collagen type IV alpha 6 chain)
- ERRFI1 (ERBB receptor feedback inhibitor 1)
- PRKN (parkin RBR E3 ubiquitin protein ligase)
- CITED2 (Cbp/p300 interacting transactivator with ED-rich tail 2)
- NPAS2 (neuronal PAS domain protein 2)
- RAB31 (RAB31, member RAS oncogene family)
- CD44 (CD44 molecule (IN blood group))
- PAG1 (phosphoprotein membrane anchor with glycosphingolipid microdomains 1)
- MKLN1 (muskelin 1)
- NTN4 (netrin 4)
- DOCK5 (dedicator of cytokinesis 5)
- EPB41L3 (erythrocyte membrane protein band 4.1 like 3)
- FAM107B (family with sequence similarity 107 member B)
- ABLIM1 (actin binding LIM protein 1)
- XYLT1 (xylosyltransferase 1)
- CTSL (cathepsin L)
- RAB3B (RAB3B, member RAS oncogene family)
- NEDD4L (NEDD4 like E3 ubiquitin protein ligase)
- WSB1 (WD repeat and SOCS box containing 1)
- SOX4 (SRY-box transcription factor 4)
- UNC5D (unc-5 netrin receptor D)
- COPA (coat protein complex I subunit alpha)
- AGAP1 (ArfGAP with GTPase domain, ankyrin repeat and PH domain 1)
- GBE1 (1,4-alpha-glucan branching enzyme 1)
- PLEKHA5 (pleckstrin homology domain containing A5)
- FLNB (filamin B)
- KTN1 (kinectin 1)
- CLMP (CXADR like cell adhesion molecule)
- TENM3 (teneurin transmembrane protein 3)

Decreased expression (100):
ASPH TMSB10 TXNRD1 MDM2 NRCAM EFNA5 HNRNPA2B1 RPS24 TNPO1 HNRNPH1 NALF1 NPM1 RPL9 DDX5 HSP90AA1 HSP90AB1 NAMPT SMYD3 ACTG1 EIF4A1 CENPF NUCKS1 RPL23 CYP1B1 RPS21
MYOF SRGN DIAPH3 TPT1 ABCC2 PRDX1 AKR1C1 AP3B1 POLR2A ATP5F1B DHX9 RPS4X SLC7A11 SLC25A5 RBM39 FUS RPL35A ANLN AHNAK MT2A SMC4 TRIO NEK7 NAP1L1 EXO1
MAN2A1 RPL26 RRBP1 ANK3 CENPE SLC25A3 OGA TRA2A CDH11 SEPTIN10 PNISR RPL11 TAF1D PALLD SPOCK1 LUC7L3 PGK1 WDFY2 RPS27A NFIA YWHAB PIR SLC25A37 HSPD1 TUSC3
SFPQ NIPBL YWHAE TM9SF3 MAP1B RBM25 RPLP0 PCBP3 ATP5F1E ASPM SP3 SKP1 THOC2 DDX3X IFRD1 PTGR1 SAR1A PAN3 PCNX1 PPP3R1 METTL15 CANX RPL38 RPH3AL SHTN1

Gene set: Thymol_NCI-H460
Thymol perturbation in NCI-H460 cell line (Tahoe Therapeutics)
